Organism: Homo sapiens
Source: Enrichr library LINCS L1000 Chem Pert
Set type: genes differentially expressed after treatment with a drug or compound
Resource: https://clue.io/

Up-regulated or higher (41):
NSUN6, FUBP1, TG, KLHL20, IL16, EXOSC4, CHAC1, CALY, ALOX5AP, ITGB1BP1, FSD1, DDX28, KRT4, NRIP3, PPP1R14B, SGSH, MBNL1, ITGBL1, TBC1D1, OR10J1, DTL, ARHGAP35, PSMD10, RTN3, MELK,
SMYD3, ALDH3A1, WASHC3, NOS3, NUP214, GATD3, WASHC4, NFKBIE, CFAP298, IFNGR1, BCAR3, GMFB, ATP2B1, LGALS8, PGAM1, IBTK

Down-regulated or lower (34):
- HLF (HLF transcription factor, PAR bZIP family member)
- BTBD7 (BTB domain containing 7)
- BBS4 (Bardet-Biedl syndrome 4)
- HAX1 (HCLS1 associated protein X-1)
- HTR3A (5-hydroxytryptamine receptor 3A)
- ZNF821 (zinc finger protein 821)
- HLA-DQB1 (major histocompatibility complex, class II, DQ beta 1)
- CYB5B (cytochrome b5 type B)
- MAMLD1 (mastermind like domain containing 1)
- ACTG1 (actin gamma 1)
- CPSF7 (cleavage and polyadenylation specific factor 7)
- DPT (dermatopontin)
- HADHB (hydroxyacyl-CoA dehydrogenase trifunctional multienzyme complex subunit beta)
- ADCY2 (adenylate cyclase 2)
- COPZ2 (coat protein complex I subunit zeta 2)
- EID1 (EP300 interacting inhibitor of differentiation 1)
- CGRRF1 (cell growth regulator with ring finger domain 1)
- HADHA (hydroxyacyl-CoA dehydrogenase trifunctional multienzyme complex subunit alpha)
- ARHGAP28 (Rho GTPase activating protein 28)
- CAPNS1 (calpain small subunit 1)
- CTNNA1 (catenin alpha 1)
- KLF3-AS1 (KLF3 antisense RNA 1)
- RARB (retinoic acid receptor beta)
- FBXL6 (F-box and leucine rich repeat protein 6)
- MTF2 (metal response element binding transcription factor 2)
- ATN1 (atrophin 1)
- LINC00574 (long independently transcribed non-coding RNA 574)
- ARTN (artemin)
- CYP1A1 (cytochrome P450 family 1 subfamily A member 1)
- ABAT (4-aminobutyrate aminotransferase)
- ACSBG1 (acyl-CoA synthetase bubblegum family member 1)
- AK2 (adenylate kinase 2)
- AIMP2 (aminoacyl tRNA synthetase complex interacting multifunctional protein 2)
- NFIL3 (nuclear factor, interleukin 3 regulated)

Gene list: CPC005 A375 6H-dihydro-7-desacetyldeoxygedunin-10.0
